# CACNA1G

Organism: Homo sapiens
Source: Harmonizome dataset LINCS L1000 CMAP CRISPR Knockout Consensus Signatures
Set type: gene perturbation
Association: gene-gene associations by differential expression of gene A following perturbation of gene B
Measurement: gene expression by L1000 assay

calcium channel, voltage-dependent, T type, alpha 1G subunit. Voltage-sensitive calcium channels mediate the entry of calcium ions into excitable cells, and are also involved in a variety of calcium-dependent processes, including muscle contraction, hormone or neurotransmitter release, gene expression, cell motility, cell division, and cell death. This gene encodes a T-type, low-voltage activated calcium channel. The T-type channels generate currents that are both transient, owing to fast inactivation, and tiny, owing to small conductance. T-type channels are thought to be involved in pacemaker activity, low-threshold calcium spikes, neuronal oscillations and resonance, and rebound burst firing. Many alternatively spliced transcript variants encoding different isoforms have been described for this gene. [provided by RefSeq, Sep 2011] (NCBI Entrez Gene Database, 8913)

Increased expression (248):
MAGEA3, JCHAIN, DNAJA3, CXCL13, CD36, AKR1C2, KRT17, AKR1C1, CPB1, TGFBI, COL6A2, KRT14, CCL19, LEF1, PIP, S100A4, AKR1C3, PDGFC, FABP4, CXCL9, GNG11, MAGEA12, ID1, TPSAB1, SIRT3,
CD40, AZGP1, PLXNC1, CRISPLD2, NID1, CPA3, CPE, CXCL10, TYMP, TENT4A, C1QA, KRT5, PPARG, SERPINF1, PAFAH1B1, FBLN1, DLX2, IL13RA2, SRD5A1, PRDX2, STK10, NEFH, SNAI2, ARNT2, AIM2,
DCLK1, GNA11, PKP1, TMEM165, MFAP2, MTCL1, INPP5A, TBX3, PARP12, SERPINA1, TXLNA, HIC2, SCGN, TPD52, IDO1, HSPB1, ABHD3, NUP50, MMP2, BTBD3, TMEM45A, SLCO4A1, LSM5, MB, CXCR4,
CHKB, CKAP4, CADM1, CERK, ALOX5, MAGEA1, PCOLCE, CTSK, SLC6A8, NIT1, SDC1, APOB, SPHK1, RIN2, MAEA, DLK1, CLEC2B, CGA, LIMS1, PMP22, HMGN3, FOXF2, SKIC2, ACSL1, HSPB8,
PLXND1, TBC1D9, PRKCZ, TAX1BP3, PCGF3, CKS2, SNX10, MAF, FRZB, IFI30, SIK1, ANGPTL2, ITGA6, TRIB3, HOXD1, CCP110, TGFB1, SFN, ABCC1, SYNM, KCNK3, WSB2, NAV2, MAN2A1, SSX1,
MDK, NELL2, CHN1, COCH, PPFIA1, ZZEF1, ACP5, HS2ST1, OSBPL10, C4BPA, SLC20A1, SLCO3A1, GABRE, CCDC86, JUNB, EHBP1L1, TUBA4A, APOBEC3B, CD52, KLF11, SLC38A1, CD209, PAX5, CAV1, IGF1,
TIMM17B, EPB41L3, TRIM14, SOX9, TGFB3, CXCL11, CFB, SOCS1, FNDC3A, ALDH1A1, CTBP1, ZNF638, CHIC2, CXCL2, AKR1B10, ABCB6, TEX10, FAM13A, HMGCS2, PPP1R2, PDE4A, TNNI2, CLCA2, HAUS3, NXN,
TACC3, PTP4A3, ATP2A3, PRRC2C, LY6E, LAPTM4B, NR4A2, C1QB, APOBEC3G, MARCHF1, TULP4, SMCHD1, SPINK1, REEP1, PERP, WDR13, IL27RA, ACKR1, CD8A, BANP, APOH, SOWAHC, SLC16A6, LUM, NCOR2,
CKAP2, DAAM2, ADIPOQ, GCH1, RXYLT1, S100A2, IL10RA, PLPP2, CA2, RASL12, HSD17B2, GZMK, POU2AF1, RXRA, KRT19, PDE10A, RNF6, FZD10, PTGS2, GLS, NCOA3, MAP7, MET, EEF1A2, KLF10,
SDC4, AKAP8, RACGAP1, MN1, TWF1, ZWINT, BICC1, TFAP2A, RND3, PLIN2, PLEKHM1, C11orf24, RTN2, PCP4, CD69, RGS16, VWF, PRPS2, G3BP2, SVIL, UCP2, RARRES2, TENM3

Decreased expression (249):
SLC4A4, NT5E, SPRED2, UCHL1, CLEC11A, EFEMP1, PITX3, CALB1, BMP4, ERAP2, ELOVL2, PNMA2, CEMIP, MYB, BAMBI, ZMAT3, SRPX2, LRIG1, BBOX1, DIRAS3, SSBP2, RNASET2, FGF1, DPEP1, EYA2,
SATB2, PAMR1, ALCAM, GYPC, MAL, ADO, GLDC, DOK5, CRK, RMND1, TMEM47, DLST, PLIN3, TREM1, ARHGEF6, PMP2, AKAP12, CDH2, DDX11, COG7, MNAT1, RAB25, TARBP1, GREB1, BTF3P11,
MUC4, MYCN, CLDN10, CNTN1, TFF1, PODXL, SLC15A2, BPHL, NR2F2, HOPX, IMPDH2, ALOX5AP, FABP7, SCEL, ASCL1, SLC1A1, GUCY2C, DEFB1, LRRN3, LRP4, AK4, CAPG, OSMR, TMEM100, PEBP1,
DDAH2, SSR3, ARMCX2, BHLHE41, LEFTY1, NFKB2, LTBP2, AQP4, MT1H, ACTA2, PRKCQ, FCGBP, LCN2, C1orf54, ARMCX1, SALL1, LGR5, PTGER4, TSPAN1, RGS4, RARRES1, CFDP1, BAX, AOC1, MBOAT7,
FAM107A, RAB11FIP1, CLIC5, CXCL5, LAT2, KLHDC8A, CRIP1, MPDZ, CCKBR, PHLDA1, CA12, PDZK1, B3GNT2, GPM6A, EFHD1, RNASE2, COBL, KHDRBS3, HIP1, SLC12A2, BMERB1, SLC12A1, EMP2, JAM2, NPHS2,
DAXX, GAP43, KLK10, MPO, AMACR, KCNJ16, CYP4A11, VAV3, LRRFIP1, FAM171A1, CD99, TNFSF10, SLC16A4, MT1HL1, TNFAIP3, ACOX2, BMP7, KCNF1, NPIPB3, RPS6KA2, LTBP1, FJX1, EDN3, BCAT1, SH3YL1,
TEK, TCTN1, SRGN, RAB23, DDR2, EIF3I, DHRS9, KCNN2, AZIN1, MAB21L2, PNMA8A, TMED9, LZTS3, PTPRD, SFRP4, LILRA2, NDRG2, ABLIM1, ARHGDIB, NUDT9, CD81, PAPPA, MUC16, PTPRE, DNAJC7,
LMCD1, ERBB4, ESR1, TSPYL5, OXTR, SNAPC3, HILPDA, PRKD1, MT1E, SLC75A1, VPREB1, TACSTD2, TCF21, SMARCD2, ALDH6A1, ANKRD13C-DT, NCAN, IGLL1, NDUFA3, UMOD, GLUL, CXCL8, XPO7, TRAF4, CRELD2,
ITGB8, ERGIC3, TFPI, CLTB, TRIP10, MS4A3, PIPOX, RNF167, FOXC1, WASHC4, CORO1A, GFAP, LMO2, UBXN7, RIPK2, MED6, KIF5C, ECHDC2, CNIH3, NEDD9, CDK14, LINC00623, NPM1, TOX, POSTN,
GMDS, AHCY, MT3, APOC2, ITGB2, TNFSF4, TIMM22, TAF10, GATC, MT2A, SULF1, EPB41L1, IRX5, EIF1AY, ANXA6, AZU1, CZIB, NPAS3, NDUFA7, CLDN7, SEMA3B, PCTP, HCLS1, RAB8B

Link: https://ncbi.nlm.nih.gov/gene/8913
